Flumethasone-Pivalate
Homo sapiens, Enrichr library LINCS L1000 Chem Pert Consensus Sigs

Set type: genes differentially expressed after treatment with a drug or compound
Resource: https://maayanlab.cloud/sigcom-lincs/#/Download

Up-regulated or higher (245):
SLC26A2, MAN2B1, CTSD, BICD1, TMOD1, MFAP4, MT1H, VASP, EMP2, TMEM131L, ACTN4, RARRES2, SPARCL1, COL7A1, SFTPA2, KLF13, PDGFRA, PARL, FPGS, TAGLN, PLA2G4C, FERMT2, INSR, COL1A1, NDP,
NPDC1, PHKA1, RHOBTB3, FAR2, TFRC, FDXR, GPX1, NPTX2, STMN2, MXRA5, TKT, CTSZ, CLIP2, ZNF91, CACNA2D2, VWA1, LOXL1, NTRK2, STUB1, KRT8, NHERF1, IGF2BP2, DHRS2, DALRD3, SYBU,
CCL20, MYBPC1, COL4A3, TNFSF10, S100A7, PEG10, CYP4B1, C1QB, CHGB, SASH3, VAMP1, PXDN, RBP1, KRT23, ABHD17A, ASL, KRT19, WFS1, MAST2, MINK1, GALNT6, LGALS1, P2RX5, CLDN5, VAT1,
PNMA2, CHD4, MCAM, MMP7, LMNB1, EFHD2, RAB40B, TUBA4A, ISG15, TRIM9, RAB31, GPNMB, VTCN1, MGP, IGFBP5, HGS, KAZN, PEBP1, DIPK1A, KIF3B, CHI3L1, ZBTB18, PDLIM3, AKAP1, PSD3,
SCGB2A2, APMAP, FSCN1, SF3A2, CHODL, WNT5A, MSLN, FCHO1, MEIS1, ACKR3, DDX3Y, SOWAHC, RGS4, ASS1, RYBP, LAMP3, LGALS4, IGLL1, ZMIZ1, EXT1, TCF7, RNASET2, A2M, TLN1, TNNT1,
PRSS12, LIMCH1, PLXNB2, SCG2, SH2B2, RCAN2, MT1G, GDPD5, NREP, METRN, MVP, TMT1A, RAPGEF5, APOE, SFTPC, LDLRAD4, VASH1, PTCH1, MID1, MICAL1, RAP1GAP2, ABCA3, EFHD1, SCD5, FADS3,
MT1E, AGRN, RALGDS, LGALS3BP, SAMD4A, MTUS1, ASRGL1, BBX, FADD, LIMS1, MMP11, GUSB, FABP1, NRXN3, SCGB2A1, SLC2A6, LPCAT1, S100A14, FLNA, HSD17B6, CA12, MRPL4, PIN1, SORL1, BSG,
KDM5D, RTN2, LTBP4, EEF1A2, ENO2, PLAAT3, LHPP, GPM6A, KIAA0040, KRT20, EDN1, ARHGDIA, TBCB, SCGB1D2, WSB1, EIF1AY, ICAM1, NCOA3, CCL2, CCND1, MYBL2, NIP7, SPP1, PIP, IFIT1,
MAB21L1, LEFTY1, RPIA, C1QA, ANXA6, SPTBN1, UCP2, PKN1, RHOB, DNM1, APOL1, ZMAT3, SDC2, EIF4G1, ELMO3, HOXC6, ALDOA, DGKZ, CXADR, SEC24C, IER3, LUM, TIMP2, TSPAN7, C3,
ERBB2, IFI6, FKBP9, MT1F, COL1A2, NDRG4, CDR2L, COX7A1, KHDRBS3, ZEB1, SUN1, SPARC, AKAP12, RPS6KA1, CXCL14, EPB41L2, RAB14, CACNA1D, PCBP4, ACTA2

Down-regulated or lower (243):
ABCC4, ACBD3, ADGRG2, ADGRG6, ADI1, AGR2, AKR1B1, AKR1C1, AKR1C2, ALDH1A1, ALX1, ANXA1, ANXA5, AREG, ARG2, ARHGEF2, ARL4A, ASNS, AVPI1, BAG2, BAG3, BASP1, BCL7B, BET1, BEX3,
BEX4, BHLHE40, BPIFA1, CACYBP, CASP4, CD2, CD200, CD36, CD8A, CDK17, CLDN10, CNPY2, COCH, COL15A1, COMMD10, CPA3, CRELD2, CSF2RB, CSTA, CTH, CYB5R1, CYP1B1, CYTIP, DAPK1, DCTD,
DDIT3, DDIT4, DNAJA1, DNAJB1, DNAJB12, DNAJB9, DUSP4, E2F5, ECPAS, EGR2, EGR3, EIF2S2, EIF5, ELL2, ETFA, FAM117A, FCER1A, FCN1, FHL2, FKBP11, GALNT3, GEM, GNAI1, GNG11, GNPDA1,
GREB1, GSTO1, GYG2, GZMB, HAX1, HBD, HDDC2, HECA, HERPUD1, HLA-DMA, HSPA1A, HSPA5, HSPA6, HSPH1, HTATIP2, ID1, ID4, IDO1, IFRD1, IGHMBP2, INTS6, IRS2, ISG20, IVNS1ABP, JAK2,
JCHAIN, KIF2A, KLF10, KRCC1, KRT13, KYNU, LAPTM4B, LDHB, LEF1, LRRC15, LTF, LXN, MAD2L1BP, MAF, MAFB, MALL, MAP4K4, MDFIC, MERTK, MET, METTL9, MIA, MICAL2, MICB, MLPH,
MSMO1, MUC5AC, MYC, MYO10, NELL2, NIT2, NOTCH2, NPY1R, NRBF2, NSG1, NUDT4, P3H2, PANK2, PDE4D, PDGFC, PDZK1, PERP, PF4, PHLDA1, PHLDA2, PIR, PLAU, PMEL, PNP, POMZP3,
PPBP, PPID, PPM1H, PPP1R3C, PPP2R3C, PRAME, PRCP, PRDX6, PRKAR2B, PRSS8, PRUNE1, PSAT1, PTGS2, PTP4A1, QPCT, RAB9A, RAD23B, RAP1B, RAPGEF2, RDH11, RGS10, RGS2, RGS20, RIT1, ROBO1,
RXRA, S100A4, S100P, SCEL, SCN3A, SCRN1, SCUBE2, SDF2L1, SERPINE2, SETDB1, SFRP1, SIDT2, SLC16A4, SLC19A2, SLC35B1, SLC38A6, SLC3A2, SLC7A1, SLC7A11, SMC4, SNAI2, SNAP23, SNCA, SORD, SP2,
SPART, SRF, ST7, STAMBP, STC1, STEAP1, STK26, STT3A, SUCO, TAL1, TARP, TCF12, TCN1, TENT5C, TFPI, TFPI2, TGFBI, THBS4, TMEM14B, TMEM258, TPD52L1, TRIB1, TSC22D3, TSPAN13, TSPAN8,
TXNIP, TYRP1, UAP1, UBB, UBE2E3, UCHL1, UGDH, UPF3B, UPK1B, USP1, VEGFC, WIF1, XBP1, XPOT, ZBTB5, ZNF165, ZNF532, ZNF586
